Organism: Homo sapiens
Source: Enrichr library Table Mining of CRISPR Studies
Set type: hits from tables of published CRISPR screens

Genes (22):
C3, CDH2, CFP, CHRNB2, DBX2, DHRS7, EFR3A, FHOD3, GPR143, IL6ST, MLLT3, NFIX, NNMT, PDE4D, PRDM16, PSD3, ROR1, SLC14A2, SPATA6L, TCF3, TOX2, TYW5

Set: Probes expected positively figure correlated, PMC5303275 (Table1)
Study: PMC5303275
